Organism: Homo sapiens
Source: Harmonizome dataset CMAP Signatures of Differentially Expressed Genes for Small Molecules
Set type: small molecule perturbation
Association: gene-small molecule associations by differential expression of gene following small molecule perturbation
Measurement: gene expression by microarray

Increased expression (99):
- AAMDC (adipogenesis associated Mth938 domain containing)
- ABHD17B (abhydrolase domain containing 17B, depalmitoylase)
- ADAM28 (ADAM metallopeptidase domain 28)
- ADAMTS9 (ADAM metallopeptidase with thrombospondin type 1 motif 9)
- AKAP17A (A-kinase anchoring protein 17A)
- ALDH3B2 (aldehyde dehydrogenase 3 family member B2)
- ATG3 (autophagy related 3)
- ATXN2L (ataxin 2 like)
- AUTS2 (activator of transcription and developmental regulator AUTS2)
- BBS9 (Bardet-Biedl syndrome 9)
- BMP7 (bone morphogenetic protein 7)
- C1QTNF3 (C1q and TNF related 3)
- CDH18 (cadherin 18)
- CDK3 (cyclin dependent kinase 3)
- CDK6 (cyclin dependent kinase 6)
- CFHR4 (complement factor H related 4)
- COL7A1 (collagen type VII alpha 1 chain)
- COX6A2 (cytochrome c oxidase subunit 6A2)
- CUL7 (cullin 7)
- CXADR (CXADR cell adhesion molecule)
- DDR1-DT (DDR1 divergent transcript)
- DDX3Y (DEAD-box helicase 3 Y-linked)
- DIAPH2-AS1 (DIAPH2 antisense RNA 1)
- DMPK (DM1 protein kinase)
- DOK5 (docking protein 5)
- DRC3 (dynein regulatory complex subunit 3)
- DSPP (dentin sialophosphoprotein)
- DTNA (dystrobrevin alpha)
- ELF2 (E74 like ETS transcription factor 2)
- FARP1 (FERM, ARH/RhoGEF and pleckstrin domain protein 1)
- FLCN (folliculin)
- FLJ11292
- FUT4 (fucosyltransferase 4)
- GPR153 (G protein-coupled receptor 153)
- HABP4 (hyaluronan binding protein 4)
- HDAC7 (histone deacetylase 7)
- HEY1 (hes related family bHLH transcription factor with YRPW motif 1)
- HSDL2 (hydroxysteroid dehydrogenase like 2)
- HSF4 (heat shock transcription factor 4)
- ITGAM (integrin subunit alpha M)
- ITGB4 (integrin subunit beta 4)
- KRIT1 (KRIT1 ankyrin repeat containing)
- KRT17 (keratin 17)
- LEF1 (lymphoid enhancer binding factor 1)
- LMF1 (lipase maturation factor 1)
- MAPK8IP3 (mitogen-activated protein kinase 8 interacting protein 3)
- MBL2 (mannose binding lectin 2)
- MCM3AP (minichromosome maintenance complex component 3 associated protein)
- METTL3 (methyltransferase 3, N6-adenosine-methyltransferase complex catalytic subunit)
- MMRN2 (multimerin 2)
- MSL3 (MSL complex subunit 3)
- MST1 (macrophage stimulating 1)
- NCKAP1 (NCK associated protein 1)
- NEAT1 (nuclear paraspeckle assembly transcript 1)
- NPIPB3 (nuclear pore complex interacting protein family member B3)
- NR2C1 (nuclear receptor subfamily 2 group C member 1)
- NXT2 (nuclear transport factor 2 like export factor 2)
- OPHN1 (oligophrenin 1)
- OR7E47P (olfactory receptor family 7 subfamily E member 47 pseudogene)
- PDE4DIP (phosphodiesterase 4D interacting protein)
- PGAP1 (post-GPI attachment to proteins inositol deacylase 1)
- PKP3 (plakophilin 3)
- PLAU (plasminogen activator, urokinase)
- PLXNB1 (plexin B1)
- POM121 (POM121 transmembrane nucleoporin)
- PPT2 (palmitoyl-protein thioesterase 2)
- PTPN22 (protein tyrosine phosphatase non-receptor type 22)
- PTPRCAP (protein tyrosine phosphatase receptor type C associated protein)
- RAB28 (RAB28, member RAS oncogene family)
- RABEP2 (rabaptin, RAB GTPase binding effector protein 2)
- RECK (reversion inducing cysteine rich protein with kazal motifs)
- RGS12 (regulator of G protein signaling 12)
- RORA (RAR related orphan receptor A)
- RPL35A (ribosomal protein L35a)
- SCD5 (stearoyl-CoA desaturase 5)
- SFTPB (surfactant protein B)
- SGSH (N-sulfoglucosamine sulfohydrolase)
- SH3BP2 (SH3 domain binding protein 2)
- SH3GL3 (SH3 domain containing GRB2 like 3, endophilin A3)
- SLC11A2 (solute carrier family 11 member 2)
- SLC4A4 (solute carrier family 4 member 4)
- SSTR5 (somatostatin receptor 5)
- STRA6 (signaling receptor and transporter of retinol STRA6)
- SVEP1 (sushi, von Willebrand factor type A, EGF and pentraxin domain containing 1)
- SYNJ2 (synaptojanin 2)
- TFF2 (trefoil factor 2)
- TMC5 (transmembrane channel like 5)
- TMCO6 (transmembrane and coiled-coil domains 6)
- TNFRSF25 (TNF receptor superfamily member 25)
- TRPC1 (transient receptor potential cation channel subfamily C member 1)
- TSC2 (TSC complex subunit 2)
- TYMS (thymidylate synthetase)
- UBB (ubiquitin B)
- WIZ (WIZ zinc finger)
- ZDHHC17 (zDHHC palmitoyltransferase 17)
- ZNF175 (zinc finger protein 175)
- ZNF589 (zinc finger protein 589)
- ZNF783 (zinc finger protein 783)
- ZNF862 (zinc finger protein 862)

Decreased expression (99):
A2M, ACAD10, AHR, ANKEF1, ANKRD40, ARMCX2, ATF3, AUH, BATF, C14orf132, C2orf42, C6orf47, CBR3, CCDC186, CCDC71, CEBPA, CLSTN2, CYP1A1, DFFB, DHRS7B, DNAJC17, DTWD1, DYRK3, EHMT1, EIF2S3,
EPHA2, ETAA1, ETV7, FKBP10, FKRP, GABPA, GATA4, GNG13, GNG7, GPR19, GTF2A1, H2AC17, HMGB3P1, HYAL3, IFI6, IFT22, IFT56, IGFBP6, IRF2BP1, ITGA3, ITPKB, KDM8, KLHL25, KLK5, LGR4,
LINC00115, LRFN3, LZTFL1, MAP3K20, MFGE8, MGA, MT1H, NCS1, NHERF2, NLRX1, NOS1AP, NUTF2, ODF2, OLFML2A, PADI1, PCDHB3, PLAC1, PLEKHB1, PORCN, PPIP5K2, PRRG1, PSENEN, PSKH1, QSER1, RAB36,
RASSF8, RBBP5, RHPN1-AS1, RNF25, S100A4, SEMA4A, SGTA, SKA1, SLC25A21, SMAD5, SNAPC2, STIM1, TAF13, TRAPPC11, TRMT2A, TTBK2, VGF, ZBTB39, ZDHHC24, ZFP30, ZMAT5, ZNF358, ZNF394, ZNF768

Set: BCB000038-7542
